Genes Changed In Cerebellum Of N171-82Q Mice GSE107613
Homo sapiens, Enrichr library HDSigDB Human 2021

Study: GSE107613
Set type: gene signatures collected for Huntington's disease research
Resource: https://www.hdinhd.org/

Genes (308):
RAB37, BRINP3, CFAP74, MUS81, LINC02210-CRHR1, NAB1, RGS9, TLE2, GOLM1, EML3, CSMD2, SORCS1, ABHD14B, TIAM1, CABP1, APPL2, RNF152, TSLIG1, STAC2, IL33, NEXN, MINAR1, ODF2, GCNT1, ZMYND8,
KLC2, ITGB5, PRNP, SYNE2, GPRIN3, ITGA7, NME3, DUSP5, MEGF11, NFYA, MPZL3, STRIP2, PRKCD, LGI2, DNAH11, EOMES, NDP, SPP1, EPHA5, PLEKHH3, RIT2, FZD7, HEY1, XK, CCDC74B,
GMPR, SYNDIG1L, FOXRED2, SYNPR, CRYM, PCBP4, LURAP1, DBH, TMEM62, MIF4GD, AJM1, FAM131B, JADE2, LDLRAP1, STK10, CERKL, CAMKK2, EPHX1, DUSP1, CCDC120, EXPH5, PLCD4, DACT1, PDK2, KIAA0513,
CCDC63, PCDHB2, ST3GAL5, CACNA2D1, PPARGC1B, GRB7, WSCD2, CAMTA1, CAMKK1, DNASE2, SYT12, ADAMTS10, CRHR1, MAL2, ABCC8, SPACA6, ATAD2B, PRR16, LAYN, KCNIP4, PSD, PRDM8, MAPK12, LURAP1L, GALR1,
SUSD2, HAPLN4, TBATA, OVGP1, GLS2, ST8SIA5, KCNQ2, RASGEF1B, RAMP3, FAM131A, SCN3B, LRP1B, GPCPD1, TLL1, GALNT16, MAF, RASL11B, IGFBP5, PEAK1, JUP, AIFM3, KLF10, KNDC1, KCNK2, ABCA8,
GRK5, SFRP4, DENND2B, AGBL2, TBC1D25, ANKDD1A, KCNC1, PYHIN1, RASD2, TMEM266, CHIA, DAAM2, KCNJ9, TUBG1, CA9, PAGR1, PLEKHF1, VWA7, PLCXD3, ERBB4, ESYT1, HR, TAS2R60, CNNM4, CHRNA3,
PRAG1, SYT7, TPPP3, DIAPH2, TMEM231, MNDA, PIP5K1B, CACNG3, TRPC6, NSG2, RNF122, NLGN1, GRM2, GRK3, PLXNA4, CCDC28B, TMEM141, SLC8A2, CEP95, FGF5, HMCN1, PCDH11Y, GABRQ, RET, SEMA7A,
SNRK, AK4P3, RDH5, SLC44A5, CBLN1, PLK5, NOL4, FSTL5, MUC15, CLSTN2, UBASH3B, WNT7A, NTNG1, FXYD6, TMEM108, CSMD3, MARVELD2, DHRS11, CAMK1G, SDK1, CA4, EPHA7, GPRC5C, PDE2A, MRGPRF,
TUBA4A, CERCAM, ANO5, MARCKS, TSPAN18, ADAMTS3, GJD2, CRACDL, SEBOX, ANKRD34A, EPS8, IL20RB, PHOSPHO1, LTBP2, PLPPR1, SYNC, TRIM62, PPP1R14C, HSPA12A, HLCS, PARVA, MYBPC3, CPLX2, MTMR11, NRG3,
CCDC74A, IGSF10, ROR1, FXYD6P3, KAT2B, NT5C1A, ANKRD44, RORC, ASCC2, SPTSSB, AQP6, TUBG2, SLITRK3, PCDH11X, PLEKHO1, PTPRU, BHLHE40, GRM4, CHST15, PITPNM3, RPP25, MEG8, NECAB1, PAPPA, RNF123,
SLC16A11, NREP, ARMH4, RFLNB, BMP1, ZNF467, SVEP1, FAT3, MAPK11, NFIC, LGR5, DSCAM, MRTFB, MMP17, ASIC1, MCAM, OPRL1, LRRC7, PAQR7, PRRT2, FMN1, PEG10, AFF2, EPN3, TYRO3,
AMPD2, AK4, USP28, STAT2, DNAH6, CGNL1, TUBB3, SIPA1L1, BTG1, ADCY1, SLC2A12, GPX3, TMEM132A, RGS6, NAB2, STAP2, SMARCD3, PTPRT, FAM135B, RGL3, ARHGEF37, CNTNAP1, AIRN, PENK, RIF1,
INPP5J, PRR14L, CDH10, PDE3A, MAMSTR, RTN4RL1, ETS2, CAMK1D
